Gene set: CPC006 HEPG2 6H-quinacrine dihydrochloride dihydrate-10.0
Species: Homo sapiens
Database: Enrichr library LINCS L1000 Chem Pert
Set type: genes differentially expressed after treatment with a drug or compound
Resource: https://clue.io/

Up-regulated or higher (70):
ABHD2, ADA, ADAMTS7, ADRA1A, AGL, ANAPC5, APOE, APRT, ARHGAP19, ATP2B1, BCL6, BIRC2, BTD, BTF3P11, CACYBP, CAPN9, CCKBR, CD164, CD3E, CILP, CLASP2, CMAS, COL2A1, COX7A2, CYLC1,
DDIT4, DLEC1, DNAJC28, DSG2, DYNC1LI2, EPS15, EPS8, ETHE1, FOSL2, FRS2, FXYD5, GLP1R, H2AZ2, HFE, HNRNPDL, HNRNPH2, HROB, IGFBP3, IL16, IL1R1, ITGB3, KAZALD1, KLHL26, KLK13, KRT84,
MRM2, MTF2, NAXD, NPBWR2, NR2F6, PLEKHH3, PLSCR1, PMP22, PMPCA, PNLIPRP2, PRL, RARB, ST3GAL6, TAF1A, TLCD3A, TMEM97, WASHC4, WFDC8, ZNF821, ZNF83

Down-regulated or lower (67):
- AAGAB (alpha and gamma adaptin binding protein)
- AAK1 (AP2 associated kinase 1)
- ABCD3 (ATP binding cassette subfamily D member 3)
- ACOX1 (acyl-CoA oxidase 1)
- ACTL7A (actin like 7A)
- ALDH18A1 (aldehyde dehydrogenase 18 family member A1)
- ARHGAP25 (Rho GTPase activating protein 25)
- ATF4 (activating transcription factor 4)
- ATP6V0E2 (ATPase H+ transporting V0 subunit e2)
- BRD7 (bromodomain containing 7)
- CBLL1 (Cbl proto-oncogene like 1)
- CCDC25 (coiled-coil domain containing 25)
- CCNC (cyclin C)
- CCNH (cyclin H)
- CD33 (CD33 molecule)
- CDK7 (cyclin dependent kinase 7)
- CENPC (centromere protein C)
- CFAP68 (cilia and flagella associated protein 68)
- CHML (CHM like Rab escort protein)
- CNOT7 (CCR4-NOT transcription complex subunit 7)
- COPZ2 (coat protein complex I subunit zeta 2)
- CUL4B (cullin 4B)
- CYP1A1 (cytochrome P450 family 1 subfamily A member 1)
- CYP2R1 (cytochrome P450 family 2 subfamily R member 1)
- DCUN1D4 (defective in cullin neddylation 1 domain containing 4)
- DDX43 (DEAD-box helicase 43)
- DNTTIP2 (deoxynucleotidyltransferase terminal interacting protein 2)
- DPY19L2P2 (DPY19L2 pseudogene 2)
- DTL (denticleless E3 ubiquitin protein ligase adapter)
- EDN2 (endothelin 2)
- EIF4B (eukaryotic translation initiation factor 4B)
- EML3 (EMAP like 3)
- ERG (ETS transcription factor ERG)
- FAM50A (family with sequence similarity 50 member A)
- GAPDH (glyceraldehyde-3-phosphate dehydrogenase)
- HFE (homeostatic iron regulator)
- HOXA10 (homeobox A10)
- HPRT1 (hypoxanthine phosphoribosyltransferase 1)
- ICAM3 (intercellular adhesion molecule 3)
- IFFO1 (intermediate filament family orphan 1)
- IL6ST (interleukin 6 cytokine family signal transducer)
- ISL1 (ISL LIM homeobox 1)
- JUN (Jun proto-oncogene, AP-1 transcription factor subunit)
- KCNK10 (potassium two pore domain channel subfamily K member 10)
- KNOP1 (lysine rich nucleolar protein 1)
- KRIT1 (KRIT1 ankyrin repeat containing)
- L1CAM (L1 cell adhesion molecule)
- LINC00339 (long independently transcribed non-coding RNA 339)
- MAP4K5 (mitogen-activated protein kinase kinase kinase kinase 5)
- MELK (maternal embryonic leucine zipper kinase)
- NPRL3 (NPR3 like, GATOR1 complex subunit)
- NRG1 (neuregulin 1)
- ODAD2 (outer dynein arm docking complex subunit 2)
- OPLAH (5-oxoprolinase, ATP-hydrolysing)
- PLA2G15 (phospholipase A2 group XV)
- PNOC (prepronociceptin)
- PPP1R14B (protein phosphatase 1 regulatory inhibitor subunit 14B)
- PPP1R9A (protein phosphatase 1 regulatory subunit 9A)
- PRKG1 (protein kinase cGMP-dependent 1)
- PWP1 (PWP1 homolog, endonuclein)
- SMNDC1 (survival motor neuron domain containing 1)
- SMYD3 (SET and MYND domain containing 3)
- STAT5B (signal transducer and activator of transcription 5B)
- TNIP1 (TNFAIP3 interacting protein 1)
- URI1 (URI1 prefoldin like chaperone)
- WDR83OS (WD repeat domain 83 opposite strand)
- ZNF232 (zinc finger protein 232)
